Organism: Homo sapiens
Source: Enrichr library LINCS L1000 CRISPR KO Consensus Sigs
Set type: genes differentially expressed after knockdown, knockout, mutation or overexpression of the named gene
Resource: https://maayanlab.cloud/sigcom-lincs/#/Download

Up-regulated or higher (245):
SST, ASCL1, CCNB1, NFASC, MB, MAD2L1, TNFRSF17, EMX2, MSX1, PLGRKT, ART3, DUT, PUF60, PCSK1, SCGB2A1, LDB3, DHCR7, STMN2, TAC1, DEFA6, PCNA, SOSTDC1, RYR3, MYT1L, FLG,
SLC26A3, ACP6, CALY, THOC7, MT3, CEACAM5, BCL11A, CACNB2, PRR7, KLK5, SUB1, BIRC5, PSMD6, S100P, SYT1, METRN, ADI1, DKK3, LAPTM4B, SLC5A6, PRUNE2, CLCA1, DIRAS2, HBS1L, CEMIP,
GPM6A, CALML5, DMBT1, ACSBG1, RUBCNL, GPHN, PCSK1N, QDPR, CLDN8, DIPK1A, MFAP5, TLE4, ATP8A1, AKR7A2, GCG, LGI1, PLP1, ITPRID2, SLC12A5, CXCL5, PIP5K1B, DKK1, RPS5, CASP10, UBE2S,
LGR5, SDHAF3, CAMK2B, CHGA, DGKZ, PTX3, LTF, SCGB1D2, CLIC5, LGALS4, TCN1, MUC16, SPA17, APLP1, ANXA6, AMPD1, GRIA2, PLAT, RELB, RAB32, HOMER3, CD48, KLK6, DNAJC12, RET,
CDK2AP1, CHL1, TYRP1, HMMR, MGAM, ELANE, PNMA2, PLA2G4C, FCGBP, ADAMDEC1, MARCKSL1, PTHLH, TMEM231, TFF3, FABP1, SNAP25, UQCRC1, PRG2, POPDC3, FAM171A1, GPA33, CNIH1, S100B, LRRC19, REV3L,
HSPA2, AK4, FAR2, CLEC11A, SPOCK2, OLFM4, CDH17, TTYH1, CHEK1, SATB2, PRMT1, FAM216A, HPGD, ADORA2B, GFAP, RGS10, SPON1, LXN, GGH, NOVA1, MARCKS, ACYP2, PRKCQ, APOD, NTS,
NQO1, MUC2, TBX2, CAPN3, REG3A, FBXO5, TPM4, F12, LAMP5, MAP7, ILF2, BTBD3, PLEKHB1, ODAM, DOK5, DEFA4, MS4A3, NSG1, QPCT, CLC, CCNG1, CHP2, AQP4, FEZ1, CHGB,
THBS1, SHCBP1, PRTN3, NSL1, SRI, CARTPT, DSC1, ACE2, CTNNA2, PADI2, PRKACB, WT1, CXCL14, CNR1, GYPC, CCDC85B, FABP7, SPINK4, TRAF3IP2, PLIN3, MLC1, SI, HEPH, RPIA, ZG16,
STK10, PKP2, RAMP1, SLC39A8, PMP2, EDN3, SCGB2A2, NIP7, SV2C, TPH1, EIF2D, EEF1A2, PEG3, IARS2, CEACAM8, BCL2A1, UGT2B17, PRKCA, PMP22, SCG2, PIN1, ADAMTS5, BEX1, INSM1, DEFA5,
AKR1B10, KRT20, CSTA, DLK1, ALCAM, ZIC1, CA2, PPA2, MYBPC1, TMEM158, CYTL1, IGFBP2, BMP7, SCG5, ATP10B, MAB21L2, PSIP1, RNASEH2B, MS4A12, ACTN1

Down-regulated or lower (244):
A2M, ABCC1, ADGRG1, ADIRF, AFF1, AHNAK, AHR, AKAP9, AKR1C1, AKR1C2, ALB, ALDH1A1, ALDH2, AMOTL2, APOL1, AQP1, ARG2, ATF3, BBX, BGN, BHMT2, BIRC3, BLNK, BMP2, BST2,
BTG1, BTG2, C2CD2, CAPG, CAST, CAV2, CAVIN2, CCN1, CCN2, CD163, CD55, CDCA4, CDH1, CDKN1A, CDV3, CES1, CFB, CFH, CFI, CHP1, CITED2, CLDN1, CLU, CNPPD1, COBLL1,
COL5A2, COL6A1, CP, CRNN, CSGALNACT1, CSRP2, CTSB, CTSL, CTSZ, CXCL10, CXCL13, CXCL9, CYBB, CYP4B1, DDIT3, DDR2, DENND2D, DEPP1, DNAJA3, DSE, DUSP5, ECHDC3, EDNRA, EFEMP1, EFNA1,
EIF5B, ELN, EPHA2, EZR, F13A1, F3, FADS3, FAM13A, FBLN1, FGA, FGD6, FGG, FGL2, FN1, FOSB, FRS2, G0S2, GABARAPL1, GADD45A, GBP2, GCLC, GDF15, GLIPR1, GLUL, GPRC5A,
GPX3, GSN, GSTP1, GTPBP2, GULP1, GZMA, GZMB, HERC6, HIC2, HSPA1A, HSPB8, IDO1, IFI30, IFI44, IFI44L, IGF1R, IGF2BP3, IGFBP5, IGSF3, IL1RN, IL6ST, IL7R, IRS1, ISG20, JUP,
KIF2C, KRT15, KRT18, KYNU, LAMB3, LBH, LEPROT, LIMCH1, LRRC17, LRRFIP1, LY6E, MACO1, MAFB, MAGEA3, MAGEA6, MAOB, MAP4K4, MCL1, MET, MGP, MKNK2, MKRN1, MN1, MX1, MX2,
NDRG1, NFKBIE, NKX3-1, NMRK1, NPY1R, NR2F2, NUDT4, OAS1, OS9, PFKFB3, PGD, PICALM, PIM1, PLAAT3, PLAAT4, PLEKHA5, PLXNB2, PMAIP1, PMEPA1, PPL, PPP1R3C, PRDX1, PSAP, PXDC1, RAPGEF2,
RARRES2, RBM47, RBP4, RBPMS, RHBDF1, RIN2, RND3, RNF167, S100A11, S100A2, S100A4, SAT1, SCPEP1, SERPINA1, SERPINB1, SERPINB9, SERPING1, SFRP1, SGK1, SH3TC1, SIK1, SIRT3, SLC27A3, SLC2A1, SLC30A1,
SLC7A7, SLC7A8, SLIT2, SMAD3, SMARCA1, SPINT1, SPRR2B, SPRR3, ST3GAL1, ST6GAL1, STC1, STC2, SYNPO, TACSTD2, TBC1D9, TBX3, TFPI, TFPI2, TGM2, THBS4, TMBIM1, TMEM176B, TMT1A, TNFRSF10B, TNFRSF21,
TNFSF10, TNS1, TNS3, TRIM22, TXNIP, TYMP, UBE2L6, UCP2, UPP1, VAMP8, VNN1, VTCN1, WWTR1, XPO7, ZCCHC2, ZMIZ1, ZNF185, ZNF395, ZNF532

Gene set: LIPC
